Gene set: Trajectories Podocyte Inform Stem-Cell GSE124392 1
Species: Homo sapiens
Database: Enrichr library RNAseq Automatic GEO Signatures Human
Study: GSE124392
Set type: genes differentially expressed between conditions of a GEO RNA-seq study

Up-regulated or higher (250):
CTC-451P13.1 LMX1B HLA-DPB1 CTNNAL1 WDR70 H4C11 PSMB6 COX7A2 PSMB7 SRRD TRAPPC3 DNAJB6 SNX12 RPL9P8 ADAM15 SRP14 FAM32A COPS4 CHMP3 TIMMDC1 GNAI2 TAF12 RPS29 PSMB1 CAP1
RHNO1 RPL24 ZCCHC17 EIF4A3 PSMA4 NDUFA12 RPS27 AHSA1 PSMA5 EIF2B3 MED31 PDE6D GSTO1 MAPKAP1 DYNLL1 TIMM8B MRPL22 ST3GAL4 STX8 BFAR SLC16A1 RBP1 MEA1 IQGAP2 PSMC2
RPL15 MRPL36 SEC11A SLC39A1 ARL3 RPL35 ARPIN-AP3S2 NSMCE3 PHB2 TBCC PALD1 DUSP11 GLUL CMTM3 UQCC4 MPG ZCRB1 RPS25 SAMM50 PGM2 ATP5PF BTF3 NFU1 ADRA2B THYN1
MRPL58 CREM HYAL2 STON1-GTF2A1L TOR1A FYN HNRNPH2 PSMD1 ATP5MF UBTD1 BLMH NELFE CCDC71 UQCRB PCTP MED27 NDUFA8 ZCCHC3 DNAJC8 UXT RPL23 PRELID1 SMARCAL1 TBCA RAMACL
MFAP1 NT5C3B PSMD13 HINT1 SARS1 EIF3M RPS7 TCEAL4 BOLA2B TPT1 ABT1 ASCC1 VAMP5 B4GALT2 ATP5F1A UBE2Q1 RPL27 NDUFA6 GLOD4 RPL27A RP11-641D5.1 ST6GAL1 MAD2L1BP NDUFV2 FUT8
RP11-423H2.1 CCNQ SH3BGRL3 RPS21 RPL32P29 COX7B EIF2AK1 RPL34 SNW1 RPS3 JAKMIP2 FAM89A MAPK3 RP11-466H18.1 BANF1 POLR2J ATP5MJ SRXN1 C14orf119 UBAC1 NSA2 DIABLO UCK1 CYB5R2 MAZ
PSMD8 ZNF627 SF3B6 MRPS23 TSPAN5 RBM23 EML3 PSMC1 UBE2L3 MRPL10 ATG3 ATP5PB BACC1 SNRPG RPL17 RPS27A RPS2P5 CALU SMU1 PFDN1 DNTTIP1 STK24 SUMO2 ARF3 MRPL21
TRAFD1 PDCL3 CHMP7 LIX1L PHLDA2 RPL36AL EEF1A1P6 IER5 EI24 MRPL48 MED18 POLR2G ARPC1B RPL5 PPIA GORASP2 CDC26 NTAN1 M6PR ID3 RPS4X RPS3A FUNDC2 ZNF143 BBLN
ZNF503 GNPDA1 RPL21 CFAP20 AMZ2 ARPC1A TCEAL8 GSPT2 GATB MRPL51 SRP54 MRPL40 TRAPPC2L RPA2 CDYL MRPL14 RPS15A SOD1 TXN2 TRNP1 TMEM250 SAE1 RP11-305M3.2 ALKBH5 GRK5
RPS20 UBL5 MRPS14 RNF113A RPS17 RPL9 KEAP1 STN1 ZBTB46 COMMD3-BMI1 SZRD1 NKAPD1 NSMCE2 PYM1 RPS10 UFC1 RPL26 GTF2B IL13RA1 NME2 MRPS18A UQCR10 RPL35A RPS14 RPL38

Down-regulated or lower (250):
AL023806.1, CLUHP3, AC016582.2, MYOZ2, COL19A1, SLFN12, CCDC125, ANKRD36, TMC3, LHFPL3, C4B_2, RP1-161N10.1, NHS, CCDC162P, MT1L, CACNB4, ADAM28, RP11-295P9.13, ANKRD36B, EGR1, GK5, CAPN3, SPDYE16, ZNF83, ZNF808,
SH3GL1P1, MSH5, AGAP9, SCN3B, UNC80, BMS1P1, SPDYE6, SIK1, CYP3A7, P2RY8, CYP2D6, RP11-211G3.2, TAS2R4, PTPRT, KIF21A, IER2, UPP2, PTCH2, EFCAB3, TRAPPC3L, CCT6A3P, C4A, RP11-726G1.1, SLC6A2, PRDM8,
NNAT, SRPK3, MAK, RP11-504P24.3, RBP5, CNTNAP5, POLR2J2, SYNE3, RASEF, ASB5, KLHL30, ESR1, AHNAK2, FGA, EFCAB13, AQP1, CYP46A1, COL20A1, GRID2IP, ADAM33, SPPL2B, AKR1B15, SPDYE5, SLC18A1, USP6,
RP11-188C12.2, ASB2, DRC2, MLIP, DDX50P1, JUNB, NR4A1, AGAP4, CATSPERG, SLC28A1, RP11-460N11.2, PLCH2, SCGB3A2, FAR2P1, CSPG4P12, DUSP1, KIAA0825, ZNF611, ERVW-1, SCAND2P, CRYZP1, DENND6B, ITM2A, RP11-141C7.2, TRIM73,
SLC22A13, TNNT3, NEIL1, AMH, STAG3, SEMA4D, ARHGAP26, PDXDC2P, RDH16, NCOA7, TIGD1, EGR2, PNPLA7, SSTR2, NEURL1, SOCS3, DPY19L2P1, TENM1, DNAH17, FAM186B, HES1, VN1R1, BAIAP2L2, LDHAL6CP, CASS4,
TRAF5, CH17-431G21.1, MPV17L, SCART1, ATF3, COL4A3, DNAH6, FOS, FER1L5, MYT1, JUN, C4B, C15orf62, BCL11B, L3MBTL1, IGFL4, GOLGA6L4, SPDYE10, GOLGA8B, TTN, MUC4, SLC25A25, AC024937.6, STAG3L3, FAM227A,
PAQR6, ASPN, ACVR2A, LRRC39, HCN3, SAMD4A, RNF217, ZMAT1, MAP3K2, DPY19L2, NFAT5, IGFN1, EGR3, RP5-966M1.6, SLFN13, CHGB, AL135787.1, RRN3P1, AP000866.1, SLC25A34, RP11-453N18.1, NPAP1, SLC25A30, B4GALNT2, ANKRD36C,
TEX35, NFKBIZ, DGKE, CALM2P2, PLG, BMS1P2, TSSK4, CCDC57, ASPA, DBH, CH507-42P11.8, SLC16A8, AC004381.8, NXNL2, PFN1P2, WDR47, CFAP69, LHX4, MPZL3, SLC2A11, EVPL, CNTNAP3, SDHAP3, RP11-467J12.4, SLC22A31,
ENOSF1, LHFPL5, HOOK2, SLC22A11, GOLGA2P5, CDKL2, GADD45B, DPYS, XXBAC-B562F10.11, CXCL2, LRRIQ1, RNF224, GARNL3, RGS11, AGO3, BCLAF3, FOSB, AP000347.2, CFAP44, STIMATE-MUSTN1, ZNF276, RP11-288H12.3, LRRK1, CROCCP3, SPDYA,
SULT1B1, KIF28P, CCDC200, ZFP36, CAPN12, CSAD, DNAH1, GRAMD2A, ANKRD36BP2, GREP1, UBAP1L, TBC1D8, FAM241A, KLF6, C6orf163, CYSRT1, SRCIN1, CLMN, WDPCP, UNC5CL, SLC34A3, ZNF789, STEAP2, GSG1L, PLIN4
